Gene set: AKR1D1
Species: Homo sapiens
Database: Harmonizome dataset LINCS L1000 CMAP CRISPR Knockout Consensus Signatures
Description: aldo-keto reductase family 1, member D1. The enzyme encoded by this gene is responsible for the catalysis of the 5-beta-reduction of bile acid intermediates and steroid hormones carrying a delta(4)-3-one structure. Deficiency of this enzyme may contribute to hepatic dysfunction. Three transcript variants encoding different isoforms have been found for this gene. Other variants may be present, but their full-length natures have not been determined yet. [provided by RefSeq, Jul 2010] (NCBI Entrez Gene Database, 6718)
Link: https://ncbi.nlm.nih.gov/gene/6718
Set type: gene perturbation
Association: gene-gene associations by differential expression of gene A following perturbation of gene B
Measurement: gene expression by L1000 assay

Increased expression (250):
OLFM1, ABHD6, VWF, NDN, PDIA3, FZD10, DLGAP5, MNAT1, CDCA4, WNT5A, GSTA4, NTS, IARS2, CES1, KIF20A, COPS7A, PTPRD, TFF3, SPARC, GAS1, CPVL, TMT1A, SCD, IMPA2, CAV1,
GGH, CTNNAL1, XIC, C7, CILP, HYOU1, LGALS13, CCNA2, CENPF, PSIP1, LRRC17, FZD6, ESR1, MDFIC, INSIG1, ASPM, CACNA2D2, GLG1, LANCL1, PRDX2, PBX1, CXCL14, LRIG1, HIP1, HELLS,
ANXA6, ALDOC, SRSF1, CXADR, FBXO21, RFC5, TARDBP, TNC, TMSB15A, DNASE1L3, RAD23B, ASRGL1, FGFR3, CCNB2, MAFB, PTPN13, DNMT3B, HADHA, CCNF, LOXL1, TYRP1, PLAT, OIP5, CYP2B6, FOXM1,
H2AZ1, SOX17, TFPI, NID1, RAD51AP1, PDGFRL, EMX2, RPS6KA2, RASIP1, POGLUT2, GAPDH, PRKCB, GUCY1B1, ST6GALNAC2, CCP110, FKTN, MMP9, SMC2, SPON1, LMNB1, HMGB1, GCA, G0S2, ANP32E, COQ2,
SYNE2, CELSR2, POLE2, DUT, PRR5L, HOXC6, RUFY3, SCNN1A, LIG1, STK10, SORL1, LGR5, DHCR24, ASH2L, NUSAP1, PRKDC, HNRNPD, TKTL1, KIF14, EMP2, CRIP2, RASGRP1, LDB2, NR2F2, MSLN,
RPA3, CENPE, ERLIN2, ETS2, CPS1, PLCB3, NCAPD3, OLFM4, DDX11, MECOM, CDH5, BLTP2, UNC13B, CDKN1B, RAPGEF5, FOXF1, RCOR1, ZC3H13, CLCA1, TRMT5, NEK2, MMP10, LTA4H, SPAG5, MARCKS,
KCNJ2, CBR3, NLGN4X, MMP3, FKBP10, ALDH1A2, SERPINE2, BEX3, FXYD6, ACKR3, FAT4, ALPL, VANGL1, PLTP, TCEAL9, CTSC, NRN1, UBR7, THBS1, U2AF1, GLCE, TDP1, DPYSL3, PRC1, ITGB3,
COMP, CDS1, HNRNPAB, NANOG, SLC22A4, TPI1, GPM6B, VCL, CXCL12, TXNDC9, NCAPG2, GREB1, GLTP, RESF1, FABP4, BNIP3L, PDE2A, TEK, PELI2, LBR, ELOVL6, HPF1, SEMA3G, SIVA1, TPBG,
GET1, ZW10, PHB2, ADIRF, ISOC1, FSTL1, DLST, RMI1, NPY1R, CBFB, WDFY3, FADS1, HIPK1, CAVIN2, KIF15, THAP9-AS1, OXCT1, CETN3, IGFBP5, CLEC11A, ITGAE, TMEM100, GANAB, BARD1, ZNF423,
TUBB2A, SMC1A, TSPAN12, MPZL2, ARL3, ADH1B, ADD3, UQCRC1, TNFAIP6, SEPTIN7, PLN, CEP55, PLPBP, NEMP1, PIGN, DEFA4, TUBA1A, SATB2, TMED2, SHMT1, MCM5, TMPO, RCN2, DDHD2, GLB1

Decreased expression (247):
HSPA1A, LTF, KRT14, DKK1, ALOX5AP, KRT7, PEG10, GADD45A, H2BC12, CRYAB, AIM2, INPP4B, SOX9, SPRED2, PHLDA2, MVP, COCH, RNF128, APOD, GPRC5A, PLIN2, IFI6, H1-2, FTH1, H2BC5,
RGS2, CYP1B1, LHFPL2, H2AC6, PERP, BIK, TM4SF1, CA12, DSP, MT1G, SLC2A1, PON3, MT1X, DNAJB2, SPR, CDKN1A, IPO13, ABCC3, DNAJB1, SULT1C2, RELB, MMP7, RND3, CD44, VSIG4,
ITGB4, VGLL4, ISG20, INHBB, ZNF91, SPATA20, SNAP25, SLC39A14, PRAME, TIPARP, FGG, TNFRSF12A, SCRG1, HDAC9, UBE2L6, ASNS, AKR1B10, GABRP, AZGP1, ALOX5, KRT19, TM4SF4, LGALS4, HSPB1, JUNB,
TNFSF10, TAX1BP3, AMIGO2, HOPX, TPD52L1, CCL20, UCHL1, CXCL8, CD14, CXCL5, IRF7, PLAAT4, BAG3, ETFB, CST1, TPSAB1, HMOX1, PLK2, TESC, CXCL10, KCNN4, PLAAT3, NT5E, LBH, CEACAM1,
PFKP, ABAT, TNFRSF10B, CTSH, FHL2, PMP22, SLC12A8, CHI3L1, PARP12, VAMP8, BCL3, AMDHD2, SLC38A1, CHGB, PIP, KRT17, MAGEA3, IFI27, JCHAIN, DENND1B, SP110, TFF2, FAM117A, PIK3CA, IER5,
CTSE, C3, SPINK2, ELF4, TUBB2B, GPRC5B, MX1, DLG5, TENT5A, MEST, CD37, PTGDS, CHI3L2, RBM47, PRSS23, ARHGEF3, KLF9, MYBPC1, DIPK1A, NEFM, TNS3, OSBPL10, TXLNA, FGB, SYNM,
SLC2A6, INAVA, ISG15, GCNT3, USP3, MARCKSL1, EGR1, FNDC3B, MBNL2, PRKCA, JMJD6, STK26, RPS4Y1, FOLR1, SMURF2, TGFBI, HTATIP2, KLHL21, CEBPB, DUSP10, PROM1, NCDN, SIX2, KLK5, CP,
PSMF1, PXN, HSPH1, NEU1, TP53I3, FCGBP, KRT18, IL6, BIRC3, IGFBP6, HSPA6, ADM, HSPA2, SPINK1, COL9A2, F5, MAOB, IFIT1, TSPAN15, ARPC4, PLP2, PSCA, GSK3B, SGCE, RFTN1,
PTPN7, CDC16, TDO2, HGD, TLK2, LRP4, MYOF, NVL, DEPTOR, PDHX, IFIT3, HERC6, RIOK3, APOL2, ITGA3, CAPG, TIMM9, RAB29, ITGAV, IFI35, IFIH1, SP140L, PMAIP1, GEM, FGF1,
VEGFA, TRAPPC6A, CXCL13, RHOF, SNHG32, SQSTM1, HPGD, HDDC2, GNL2, INPP1, WDR45, CFB, TES, TNF, PLXND1, TUBA4A, CD86, SP100, BCL2L1, ALAS2, PXDC1, LRRN3
